Gene list: BRD-K50387473_-666_HA1E_6.0_h_10.0_um
Species: Homo sapiens
Database: Harmonizome dataset LINCS L1000 CMAP Signatures of Differentially Expressed Genes for Small Molecules
Set type: small molecule perturbation
Association: gene-small molecule associations by differential expression of gene following small molecule perturbation
Measurement: gene expression by L1000 assay

Increased expression (50):
1060P11.3 A2M ALOX5 AOC3 BAMBI BBLN BTG1 CA2 CCK CCNL1 CD24 CHGB CITED2 DEPTOR DUSP6 EZR FAM117A FBP1 GADD45B GRN IGFBP2 IGFBP5 IGL IKZF1 INSR
JUN LAMP2 MAN1A1 NBPF10 NR4A2 PALLD PAPSS1 PDLIM3 PRKAR2B PTGDS REG1A RGS2 RSRP1 SAT1 SERINC5 SERPINF1 SLC6A8 SPTAN1 ST6GALNAC5 TMEM47 TOB1 TRIB2 TUBB2A TXNIP ZFAND5

Decreased expression (68):
- ACSL5 (acyl-CoA synthetase long chain family member 5)
- ALCAM (activated leukocyte cell adhesion molecule)
- ALDH1A1 (aldehyde dehydrogenase 1 family member A1)
- ALDH3A1 (aldehyde dehydrogenase 3 family member A1)
- ANXA1 (annexin A1)
- ATF1 (activating transcription factor 1)
- C6orf62 (chromosome 6 open reading frame 62)
- CD44 (CD44 molecule (IN blood group))
- CD59 (CD59 molecule (CD59 blood group))
- CTSB (cathepsin B)
- CXCL12 (C-X-C motif chemokine ligand 12)
- CXCL14 (C-X-C motif chemokine ligand 14)
- DIO2 (iodothyronine deiodinase 2)
- EDN1 (endothelin 1)
- EGFR (epidermal growth factor receptor)
- EMP1 (epithelial membrane protein 1)
- EMP3 (epithelial membrane protein 3 (MAM blood group))
- FBN2 (fibrillin 2)
- FOLR1 (folate receptor alpha)
- FXYD5 (FXYD domain containing ion transport regulator 5)
- HOXA10 (homeobox A10)
- HPGD (15-hydroxyprostaglandin dehydrogenase)
- ID1 (inhibitor of DNA binding 1)
- IFRD2 (interferon related developmental regulator 2)
- ITGBL1 (integrin subunit beta like 1)
- JADE2 (jade family PHD finger 2)
- KRT15 (keratin 15)
- KRT19 (keratin 19)
- KRT5 (keratin 5)
- LAPTM4B (lysosomal protein transmembrane 4 beta)
- LOX (lysyl oxidase)
- MECOM (MDS1 and EVI1 complex locus)
- MET (MET proto-oncogene, receptor tyrosine kinase)
- MFAP2 (microfibril associated protein 2)
- MLLT11 (MLLT11 transcription factor 7 cofactor)
- MT1F (metallothionein 1F)
- MTA1 (metastasis associated 1)
- NETO2 (neuropilin and tolloid like 2)
- NMI (N-myc and STAT interactor)
- PDGFC (platelet derived growth factor C)
- PDLIM2 (PDZ and LIM domain 2)
- PIGB (phosphatidylinositol glycan anchor biosynthesis class B)
- PLAC8 (placenta associated 8)
- PLAGL1 (PLAG1 like zinc finger 1)
- PLBD1 (phospholipase B domain containing 1)
- POLE2 (DNA polymerase epsilon 2, accessory subunit)
- PSMB8 (proteasome 20S subunit beta 8)
- RBMS1 (RNA binding motif single stranded interacting protein 1)
- RCN1 (reticulocalbin 1)
- SLC16A3 (solute carrier family 16 member 3)
- SLC27A2 (solute carrier family 27 member 2)
- SLC39A14 (solute carrier family 39 member 14)
- SLCO1B3 (solute carrier organic anion transporter family member 1B3)
- SLK (STE20 like kinase)
- SMNDC1 (survival motor neuron domain containing 1)
- SNRPE (small nuclear ribonucleoprotein polypeptide E)
- SORBS3 (sorbin and SH3 domain containing 3)
- STXBP2 (syntaxin binding protein 2)
- TFPI (tissue factor pathway inhibitor)
- TGFBR2 (transforming growth factor beta receptor 2)
- TLCD3A (TLC domain containing 3A)
- TM4SF1 (transmembrane 4 L six family member 1)
- TNNC1 (troponin C1, slow skeletal and cardiac type)
- TNS3 (tensin 3)
- TSPAN4 (tetraspanin 4)
- UGT2B28 (UDP glucuronosyltransferase family 2 member B28)
- ZNF586 (zinc finger protein 586)
- ZNF91 (zinc finger protein 91)
